# myosmine-4293

Organism: Homo sapiens
Source: Harmonizome dataset CMAP Signatures of Differentially Expressed Genes for Small Molecules
Set type: small molecule perturbation
Association: gene-small molecule associations by differential expression of gene following small molecule perturbation
Measurement: gene expression by microarray

Increased expression (99):
- SMC1A (structural maintenance of chromosomes 1A)
- HS3ST1 (heparan sulfate-glucosamine 3-sulfotransferase 1)
- HNF1B (HNF1 homeobox B)
- CD58 (CD58 molecule)
- GLI2 (GLI family zinc finger 2)
- H1-3 (H1.3 linker histone, cluster member)
- YBX2 (Y-box binding protein 2)
- MTMR7 (myotubularin related protein 7)
- PFKFB2 (6-phosphofructo-2-kinase/fructose-2,6-biphosphatase 2)
- MAP7D3 (MAP7 domain containing 3)
- KIAA1654
- AGRN (agrin)
- CACNG4 (calcium voltage-gated channel auxiliary subunit gamma 4)
- TMEM212 (transmembrane protein 212)
- AGTR1 (angiotensin II receptor type 1)
- KLK7 (kallikrein related peptidase 7)
- ADGRA2 (adhesion G protein-coupled receptor A2)
- EGR1 (early growth response 1)
- KCNJ12 (potassium inwardly rectifying channel subfamily J member 12)
- OR1G1 (olfactory receptor family 1 subfamily G member 1)
- DBP (D-box binding PAR bZIP transcription factor)
- GNAQ (G protein subunit alpha q)
- LOC440895 (two pore channel 3 pseudogene)
- LMO4 (LIM domain only 4)
- PDE3A (phosphodiesterase 3A)
- TCF4 (transcription factor 4)
- DNAJC3 (DnaJ heat shock protein family (Hsp40) member C3)
- RNF126P1 (ring finger protein 126 pseudogene 1)
- GRK4 (G protein-coupled receptor kinase 4)
- ACRV1 (acrosomal vesicle protein 1)
- ADGRL3 (adhesion G protein-coupled receptor L3)
- SUGP1 (SURP and G-patch domain containing 1)
- ADCK2 (aarF domain containing kinase 2)
- CD84 (CD84 molecule)
- GPR135 (G protein-coupled receptor 135)
- COL11A1 (collagen type XI alpha 1 chain)
- UTY (ubiquitously transcribed tetratricopeptide repeat containing, Y-linked)
- FLJ11292
- SERPINF2 (serpin family F member 2)
- BUB1 (BUB1 mitotic checkpoint serine/threonine kinase)
- POFUT2 (protein O-fucosyltransferase 2)
- GALC (galactosylceramidase)
- AFF2 (ALF transcription elongation factor 2)
- ATP11A (ATPase phospholipid transporting 11A)
- CHRNA2 (cholinergic receptor nicotinic alpha 2 subunit)
- USH2A (usherin)
- HLA-DPA1 (major histocompatibility complex, class II, DP alpha 1)
- RNASEL (ribonuclease L)
- CEACAM3 (CEA cell adhesion molecule 3)
- TTC39A (tetratricopeptide repeat domain 39A)
- BAZ2A (bromodomain adjacent to zinc finger domain 2A)
- FGF4 (fibroblast growth factor 4)
- VAMP5 (vesicle associated membrane protein 5)
- RALGPS2 (Ral GEF with PH domain and SH3 binding motif 2)
- GGA1 (golgi associated, gamma adaptin ear containing, ARF binding protein 1)
- YARS2 (tyrosyl-tRNA synthetase 2)
- KLC2 (kinesin light chain 2)
- TBL1Y (transducin beta like 1 Y-linked)
- NOS2 (nitric oxide synthase 2)
- DEPP1 (DEPP autophagy regulator 1)
- UBE2NL (ubiquitin conjugating enzyme E2 N like (gene/pseudogene))
- PRAF2 (PRA1 domain family member 2)
- VAPB (VAMP associated protein B and C)
- TRA (T cell receptor alpha locus)
- PCDH11Y (protocadherin 11 Y-linked)
- HMGN5 (high mobility group nucleosome binding domain 5)
- HSPA6 (heat shock protein family A (Hsp70) member 6)
- PCDH11X (protocadherin 11 X-linked)
- CD4 (CD4 molecule)
- TUBA3C (tubulin alpha 3c)
- CPA2 (carboxypeptidase A2)
- ZNF154 (zinc finger protein 154)
- EPM2A (EPM2A glucan phosphatase, laforin)
- CCL18 (C-C motif chemokine ligand 18)
- PRKG2 (protein kinase cGMP-dependent 2)
- TESPA1 (thymocyte expressed, positive selection associated 1)
- NTM (neurotrimin)
- MUC8 (mucin 8)
- COL16A1 (collagen type XVI alpha 1 chain)
- SFI1 (SFI1 centrin binding protein)
- ZZEF1 (zinc finger ZZ-type and EF-hand domain containing 1)
- FYB1 (FYN binding protein 1)
- GHRHR (growth hormone releasing hormone receptor)
- LLGL1 (LLGL scribble cell polarity complex component 1)
- SRSF7 (serine and arginine rich splicing factor 7)
- CCKAR (cholecystokinin A receptor)
- SLC66A1 (solute carrier family 66 member 1)
- OAS1 (2'-5'-oligoadenylate synthetase 1)
- SRRT (serrate, RNA effector molecule)
- SHOX2 (SHOX homeobox 2)
- PSG9 (pregnancy specific beta-1-glycoprotein 9)
- CEBPA (CCAAT enhancer binding protein alpha)
- TONSL (tonsoku like, DNA repair protein)
- TSC22D2 (TSC22 domain family member 2)
- ARHGAP28 (Rho GTPase activating protein 28)
- RBMY2FP (RNA binding motif protein Y-linked family 2 member F, pseudogene)
- SERPINB13 (serpin family B member 13)
- LOXL3 (lysyl oxidase like 3)
- TNNT2 (troponin T2, cardiac type)

Decreased expression (98):
GIT1, B3GNT2, PIK3R2, BRIP1, SCGB2A2, KIF13A, SLC25A40, LY96, NUDT13, LHPP, RGS17, OSMR, RPRM, CLUHP3, MYL10, GSTCD, SENP7, RCBTB2, RNF122, TLN1, ODF2, ZNF219, MTNAP1, PLEKHG6, ACVR2B,
LRRC61, SPTBN2, COL21A1, C11orf21, XAF1, OR2B6, TSC22D4, MLYCD, NOL6, RAB3IL1, DMBT1, MED31, HLA-DMA, CHM, CD82, EYA4, BEND5, NECAP2, CIDEB, MMP3, CYP2R1, RPGRIP1L, ABHD18, MTCP1, AURKC,
KLF3, RHOBTB2, NTSR1, ZNF222, PRKAR2B, YY2, RHPN1-AS1, LRRC15, WDR33, TCTN1, CORT, P2RY6, HYMAI, TINAGL1, KMT5A, TSPAN32, AK5, IL6, DNM3, FCGR2A, ELSPBP1, SULT1B1, CDH7, RCOR3, ATP6V1G2,
KIAA0319L, DBNDD1, RWDD2A, TBXAS1, SMPD2, ZNF141, KLF13, OSGIN1, SOX21, SPIDR, TNFSF4, MXD3, TRMT44, PAK3, KLK5, GJC1, BAHD1, LPAR3, HOXA7, POM121, ENTPD7, RPP25, POLL
